Organism: Homo sapiens
Source: Harmonizome dataset LINCS L1000 CMAP CRISPR Knockout Consensus Signatures
Set type: gene perturbation
Association: gene-gene associations by differential expression of gene A following perturbation of gene B
Measurement: gene expression by L1000 assay

Increased expression (249):
RPS4Y1, HS2ST1, LYZ, MAGEA3, MMP9, FABP5, MAP7, CSTA, VCAM1, FGFR3, PRKD3, LCN2, S100A8, TFPI, AMD1, SERPINE2, CHEK2, CXCL12, MLF1, SSBP2, AQP3, KRT15, CHI3L1, GLDC, S100A9,
ANPEP, IGFBP5, NTS, AKAP7, LTF, CETN2, TMEM158, DCK, DLGAP5, FAM171A1, MAL, SLC6A8, CEP15, DLK1, NPY, HOXC6, CD9, POLE2, SELL, S100P, CD320, TNC, GGH, ITGB3BP, PRUNE2,
LEF1, KRT13, RUBCNL, ATP6V1D, SLC3A1, BRCA1, ALDH3A1, GBA3, QPCT, MARCKS, CD200, COL6A3, SNX10, GCA, HBB, SLC37A4, ALDH1A1, PLBD1, BTF3P11, BIRC5, RPA3, PCP4, KRT5, HBD, CLDN10,
SLC27A2, SKIC8, GNG11, TSPAN4, SPRR3, CD69, CDK1, CD38, MAD2L1, GSTA4, CRYL1, PRIM1, ASH2L, SKAP2, ANGPT1, LAMC1, DNMT3B, HMMR, EIF1AY, NRN1, GLOD4, SLC15A2, RNASE6, SSX2IP, TSPYL5,
CDC42, TYRP1, INSIG1, FXYD2, NUCKS1, ADM, RCN2, PLS3, ELF3, NNMT, PCNA, HMGB3, LACTB2, BGN, NUSAP1, SMAGP, PART1, MME, LSM5, GINS1, CCNA2, GTF2H5, NUP107, KIF15, CCL21,
TMEM231, PPP1R3C, HTRA1, CDH2, SNCA, PPP2R3C, SLC17A3, REG1A, EFCAB11, GPNMB, DNASE1L3, SPARC, LMNB1, EMX2, DLEU1, CPVL, PLTP, KDM5D, HADHA, TSNAX, PTTG1, ERLIN2, LEPR, SLC4A1, DDX11,
PECR, LXN, ELOVL6, LGR5, PKM, MS4A1, KLRB1, CKS1B, DMBT1, CRISP3, EAPP, SAXO6, UCHL1, GET1, PTGDS, MT1X, VBP1, PCCA, C1QBP, CYP1B1, BNIP3L, RGS1, CSGALNACT1, GSAP, SELENOF,
SRSF3, COMMD8, MEN1, RBM3, IGFBP4, PCSK1, LPAR6, SRPX, KRT10, ZNF226, TCN1, B3GNT1, PARP16, NETO2, PKIA, MMP1, TCL1A, CHIT1, CEACAM5, SEC23A, KYNU, PCYOX1L, RLIG1, FGF13, IL7,
ABCC4, BBOF1, HCLS1, GPX2, PASK, POLD2, LEMD3, NKX3-1, CD48, PGD, NEK2, ICA1, APOO, HCRT, LBR, IFT52, CXCL1, CCNF, UGT2B28, TRMT2B, CXCL6, NCAPD3, ADAMDEC1, CAPZA2, WTAP,
ITGAE, MGAM, EFHC2, REG1B, TUBA1A, APOBEC3G, MTCH2, COPS7A, CLCA1, SEPHS1, PTPRN2, LRRC23, CR2, SPAG6, MT1F, VSNL1, HLTF, PRF1, EAF2, DEFA5, TPD52L1, SELENOP, AKR1B10, ACAT2

Decreased expression (250):
ISG15, XIC, MX1, IFIT1, STXBP2, WDR7, SPRED2, CHAC1, BST2, GAPDH, FIS1, IFI44L, PAK1, IFI27, ANO1, SCGB2A2, ASS1, METRN, SCGB1D2, LGALS3BP, MLPH, GAB2, SCUBE2, COL4A5, DNAJA3,
PEG10, SPINK1, IFI6, MYOF, BTG2, CRABP2, IFIT3, PLAAT3, TNFSF10, NFATC3, TENT5A, H2BC12, MICAL2, IER5, GPRC5A, AMOTL2, MXI1, SLC39A6, ASPN, HMOX1, CFB, AZGP1, SCGB2A1, RSAD2, CX3CR1,
PIEZO2, NR4A2, CEBPB, OAS3, FHL2, ADCY9, IRF9, RUNX1T1, DSP, TNNC1, CD55, DOCK9, RAB11FIP1, PTPRE, STC2, IFI44, AMDHD2, ALDH7A1, MTUS1, MVP, GRAMD2B, SHTN1, CD93, TMC5, WARS1,
PDZD2, TRIM22, OAS1, AZU1, AMIGO2, KLK5, SPRY4, GALNT6, STAT1, ABAT, LEPROTL1, CAPN2, OAS2, PBX3, TSC22D2, CDKN1A, TIMP1, NPEPL1, FNBP1, BRD4, MARCHF6, MBOAT7, ASNS, CRIP1, NVL,
INSR, RTN2, ZKSCAN1, SETD5, COL16A1, CLTB, PKD1P1, MBL2, PLPP2, TNS3, CST6, PLK2, H2BC5, PRSS23, TMCC1, ZC3HAV1, DNAJB2, PYCARD, TICAM1, CDA, IFIH1, ZFAND5, HSPA6, STC1, SOWAHC,
TYMP, TENT4A, CDIPT, LYST, TCF7L2, PPFIA1, MYO6, AGAP1, NXF1, THBS4, COL11A1, SLC30A1, SLC38A1, CTTN, SAMD9, WBP4, MATN2, TPM2, TRIO, OASL, KLF6, ITSN2, APOD, ANKRD11, LPCAT1,
ATXN7, TAOK3, FBXW7, JMJD6, UVRAG, CUX1, CDK5RAP3, HECA, TTN, TNFRSF10B, DCTN6, VTCN1, SCRIB, IGF2R, PTN, PGF, NCOA3, KLC1, CRYAB, PKP4, MYRF, RFTN1, RELB, COL9A2, CDC34,
SERTAD2, LAMA2, MGRN1, UBE2H, PRSS8, PLEKHA5, REEP1, IRS2, TFAP2C, ADAMTS5, FOXF2, FNDC3B, EFNA1, KCTD5, ADAR, KLF13, PMAIP1, ZCCHC2, CRYBG3, RSF1, NPIPA1, RGS5, IFIT2, LRPAP1, INHBB,
HBP1, NEDD4L, EFHD1, MAN2A1, FABP4, DST, TNFRSF12A, OGT, LRRC1, AREG, JAK1, TTC39A, KMT5B, ADGRF5, RBM5, TOX3, IL32, MYC, C1orf56, PARP12, VPS4B, ATP6V1C1, TMPRSS4, TRIB3, MAP2,
MED13, PILRB, TIMP3, INPPL1, TIPARP, ZNF331, CKM, ZNF804A, MYBPC1, XAF1, NKX2-1, SEMA3C, YAP1, GPRC5B, TMEM204, SERPINB8, LY6E, CXCL10, DNAJA1, SLC26A3, ACADVL, BMP4, ZBTB7A, FSTL3, MX2

Gene set: MS4A3
membrane-spanning 4-domains, subfamily A, member 3 (hematopoietic cell-specific). This gene encodes a member of the membrane-spanning 4A gene family. Members of this protein family are characterized by common structural features and similar intron/exon splice boundaries and display unique expression patterns among hematopoietic cells and nonlymphoid tissues. This family member likely plays a role in signal transduction and may function as a subunit associated with receptor complexes. The gene encoding this protein is localized to 11q12, among a cluster of related family members. Alternative splicing may result in multiple transcript variants; however, not all variants have been fully described. [provided by RefSeq, Jul 2008] (NCBI Entrez Gene Database, 932)
Link: https://ncbi.nlm.nih.gov/gene/932
